Organism: Homo sapiens
Source: Enrichr library Sciplex Drug Perturbation Signatures 2025
Set type: genes differentially expressed after treatment with a drug or compound
Resource: https://jaspar.elixir.no/

Up-regulated or higher (500):
AAGAB, ABCC1, ABCC3, ABHD3, ABLIM1, ACAP2, ACTR2, AFF4, AGO3, AGR2, AKAP12, AKAP6, AKT3, ALCAM, ANK3, ANKIB1, ANKRD11, ANKRD17, ANKRD27, ANKRD44, ANTXR1, ANXA4, AP1G1, APBB2, APP,
APPL2, ARF1, ARFGEF1, ARHGAP21, ARHGAP26, ARHGEF12, ARHGEF28, ARID1A, ARID4B, ARIH1, ASAH1, ASH1L, ASXL2, ATG14, ATP13A3, ATP2A2, ATP9A, ATXN2, AVL9, B4GALT1, BAIAP2L1, BAZ2B, BDP1, BICC1, BICD1,
BIRC6, BMP6, BMPR1B, BRD4, BTBD7, BTG1, CACNA1D, CACNA2D1, CANX, CATSPERB, CBR4, CCDC91, CCNY, CDK12, CDK13, CDK19, CDR2, CELF1, CEMIP2, CEP83, CERT1, CFH, CHD9, CHGB, CHKA,
CHN1, CLDN2, CLINT1, CLOCK, CLPX, CNTN1, CNTNAP3, COBLL1, COG7, COL4A3, COL5A2, CP, CPEB4, CPLANE1, CREB3L2, CREBBP, CRIM1, CSNK1A1, CSNK2A2, CSTPP1, CTBP2, CTDSPL, CTSB, CTSS, CUL3,
CYP24A1, DCAF6, DCBLD2, DENND4A, DENND5A, DENND5B, DIAPH1, DIAPH2, DICER1, DKK1, DNAAF9, DOCK4, DOCK5, DOCK9, DPY19L1, DPY19L3, DSCAM, DSCAML1, DUSP16, DYNC1LI1, EAPP, EDARADD, EEF2, EHBP1, EIF3M,
EIF4B, ELF2, EML4, ENOSF1, EP400, EPS8, ERBIN, ERC2, ESYT2, EXT1, EZR, FAM107B, FAM120B, FAM13B, FAM168B, FAM177A1, FANCL, FBXO16, FBXW8, FCGBP, FEZ2, FGB, FGG, FHIT, FILIP1,
FN1, FNDC3A, FNDC3B, FOXO1, FYCO1, GABRB3, GALNT10, GART, GCC2, GCFC2, GCNT2, GEN1, GFPT1, GGNBP2, GIGYF2, GLG1, GLIS3, GOLGA4, GOLM2, GOLPH3L, GOSR1, GPCPD1, GRB10, GTF2E2, GTF3C2,
HBP1, HDLBP, HEATR1, HLCS, HM13, HNF1A, HNRNPUL1, HP1BP3, IFT81, IGFBP3, IL15, ING5, IQCB1, ITCH, ITFG1, ITGAV, ITGB5, ITPRID2, JMJD1C, KAT6B, KIAA0319, KIAA1671, KIFC3, KLF7, KLHL5,
KMT5B, KYNU, LGR4, LIMS1, LITAF, LMBR1, LPGAT1, LRBA, LRMDA, LRP1B, LRRFIP1, LTBP1, LUC7L3, MACF1, MAP1B, MAP2K4, MAP4K5, MARCHF7, MCU, MED13, MEF2A, METAP2, METTL15, METTL16, MFHAS1,
MIA3, MICU1, MLXIP, MMD, MSH3, MTCH2, MTCL1, MTHFD1L, MTUS1, MUC5AC, MUC5B, MYO1D, NAA25, NAA50, NBAS, NCAPD2, NCOA6, NCOR2, NEB, NFAT5, NFIA, NFX1, NGLY1, NIPA1, NKTR,
NLN, NOSTRIN, NPM1, NR1D2, NR3C1, NR4A2, NSD1, NSUN4, NTN4, NUFIP2, NUP160, NUP85, NVL, OGA, OPA3, OPHN1, ORAI2, OSBPL9, PABPC1, PAPPA, PAPSS2, PARN, PATJ, PCBP2, PCDH9,
PCSK5, PCSK6, PDGFD, PDIA3, PDK4, PDS5A, PDXK, PDZD8, PHF20, PHIP, PHLDB2, PI4KA, PIAS1, PIR, PLA2G4A, PLAUR, PLCB1, PLCB4, PLD5, PLEKHA1, PLEKHH2, PMEPA1, POGZ, PON2, PPA2,
PPP2R5C, PPP4R3A, PRG2, PRICKLE2, PRKRIP1, PRPF3, PRPF8, PRR12, PRR14L, PSD3, PSME4, PTBP3, PTGS2, PTPN11, PTPRK, PTPRS, QKI, RAB1A, RAB27B, RAB2A, RAB3GAP1, RABGAP1L, RACK1, RALGAPA2, RAP1GAP2,
RARRES1, RASAL2, RBM23, RBM6, REV3L, RFX3, RGS17, RHEB, RHOBTB1, RHPN2, RIMKLB, RIN2, RNF111, RNF115, RNF13, RNF19A, RNF43, RNPS1, RPL12, RPL13A, RPL15, RPL37, RPL4, RPLP0, RPS4X,
RPS5, RPS6, RPS6KA3, RPS6KB1, RRAS2, RUNX1, RYBP, RYK, SAMD4A, SANBR, SATB2, SBNO1, SCN9A, SDCCAG8, SEC14L4, SEC23IP, SEC24D, SELENOI, SEMA3C, SENP6, SESTD1, SFSWAP, SH2D4A, SH3D19, SH3KBP1,
SH3RF1, SHANK2, SIK3, SIRT1, SKIL, SLC12A2, SLC16A4, SLC22A3, SLC23A1, SLC25A43, SLC2A3, SLC35D2, SLC35F5, SLC38A2, SLC7A11, SLC9A7, SMAD2, SMARCC1, SMC6, SMIM29, SMURF2, SNAP25, SND1, SNRNP200, SOX4,
SP3, SPAG9, SPRED2, SPTLC2, SRGAP1, STAG2, STAU1, STT3B, SUSD1, SVEP1, SVIL, SYNE1, SYNE2, TACC2, TAF1, TAF15, TAF1B, TANC2, TANK, TCF25, TCP11L1, TERF2, TEX10, TFCP2, TFPI,
TGFBR2, THADA, THSD7A, TJP1, TMC5, TMC7, TMED10, TMEM165, TMEM245, TMEM263, TMEM65, TMEM87A, TMOD3, TNFRSF10D, TNPO1, TNRC18, TNRC6A, TOGARAM1, TOP1, TOR1AIP1, TP53, TP63, TRA2A, TRAM1, TRIO,
TRIP4, TRPC4AP, TSG101, TSPAN3, TTC3, TTC39C, TULP4, UACA, UBE2R2, UBTD2, UBXN4, UCHL1, UGP2, UNC13B, USP22, USP34, USP36, USP53, USP9X, VCAN, VIM, VIRMA, VMP1, VPS50, VPS54,
WDR73, WSB1, WWP1, XPOT, XRN1, XRN2, YAF2, YARS1, YEATS2, YIPF4, YTHDC1, YWHAZ, YY1, ZBTB20, ZBTB4, ZDHHC5, ZFHX3, ZMAT4, ZMYM2, ZNF33A, ZNF33B, ZNF638, ZNF644, ZSCAN5A, ZZEF1

Down-regulated or lower (499):
ABCC2, ABCF2, ABTB3, ACACA, ACTN4, ADAM10, ADCY8, AFG2A, AGAP1, AGMO, AGO2, AHNAK2, AIMP2, AKAP13, AKR1B1, AKR1B10, AKR1C1, AKR1C2, AKR1C3, ALDH1A1, ALDH3A1, ANLN, ANXA1, ANXA2, AP1S3,
AP2S1, AP3D1, ARHGAP11B, ARHGAP18, ARHGAP35, ARHGDIA, ARPC2, ASAP1, ASPM, ASTN2, ATAD2, ATG10, ATL2, ATP11C, ATP1B1, ATP2B1, ATP5F1B, ATP8B1, ATP9B, ATXN7L1, B4GALT5, BASP1, BAZ1B, BCAS3, BICDL1,
BRCA1, BRCA2, BRI3BP, BSG, CA12, CALR, CAPNS1, CAPRIN1, CASD1, CASK, CASP8AP2, CCDC146, CCDC186, CCND3, CCNK, CCT3, CCT4, CD151, CDA, CDC42EP4, CDK6, CEBPZ, CENPE, CENPF, CENPP,
CERS6, CHCHD6, CHLSN, CHORDC1, CLIP1, CLIP2, CLTC, CLU, CMTM8, CNKSR3, CNNM1, CNOT4, COASY, COL26A1, CORO1B, COTL1, COX6B1, COX8A, CPEB3, CPSF3, CSGALNACT1, CTSD, CTTN, CUX1, CXXC1,
CYB5B, CYBA, CYP4F11, DCAF7, DCLK2, DDOST, DDX55, DDX56, DEK, DGKG, DHCR7, DHDDS, DHTKD1, DHX34, DHX8, DIAPH3, DLG1, DMXL1, DNAJC5, DNASE2, DNM2, DOCK10, ECT2, EGFR, EHMT1,
EIF3A, EIF3I, EIF4G1, EIF5AL1, ELF3, ELOVL6, ELP4, EMC10, ENAH, ENO1, EPB41L1, EPB41L2, EPHA6, EPHX1, ERGIC1, ERMP1, ERP29, EVA1C, EZH2, FADS2, FAF1, FAM168A, FAM222B, FANCA, FANCD2,
FANCI, FASN, FDFT1, FDPS, FHL2, FIGN, FLNA, FLNB, FLOT2, FMN1, FTH1, FTL, G3BP2, G6PC3, GALM, GAPDH, GCN1, GDNF, GIPC1, GLO1, GMDS, GNAQ, GOLM1, GPC1, GPR135,
GPR39, GPRC5A, GPX2, GRAMD1B, GRB2, GRIN2B, GSK3B, GSN, GSTP1, GTSE1, H3-3B, H4C3, HACD2, HEATR3, HECTD4, HECW1, HELZ, HERC1, HIF1A, HMMR, HNRNPA2B1, HSP90AA1, HSP90AB1, HSPA4, HSPA5,
HSPD1, HSPG2, IGF1R, IGF2BP1, IMMP2L, IPO9, IQGAP1, IQGAP2, ITGA3, ITGB1, ITPA, JPT1, JUP, KANK1, KANSL1, KANTR, KAT6A, KCNH8, KDELR1, KIF14, KIF15, KIF18B, KIF2A, KIF3C, KMT2E,
KNL1, KNTC1, KPNA6, KPNB1, KRT18, KRT7, KRT8, KRT81, LAPTM4A, LCLAT1, LDHA, LDLR, LGALS1, LGALS12, LMNB1, LMTK2, LPAR1, LPCAT3, LRPAP1, LRRC23, LTAP1, MACROD1, MAGT1, MAML3, MAP7,
MARCHF5, MARCHF6, MARK2, MBNL1, MCM4, MCM6, MCM8, MDM2, MDM4, MED27, MEGF8, MEGF9, METTL23, MGST1, MISP, MKI67, MKLN1, MMAB, MPG, MPHOSPH9, MRTFA, MRTFB, MTDH, MUSK, MYLIP,
MYO10, MYO19, MYO1E, MYOF, NAA10, NAMPT, NAP1L1, NBEAL1, NCOA3, NDUFAF6, NDUFB10, NEDD4L, NFATC2IP, NFATC3, NFE2L2, NHSL1, NOL11, NOTCH3, NQO1, NR6A1, NRCAM, NRIP1, NSD2, NSD3, NSMCE2,
NUCB1, NUCKS1, NUDC, NUP58, NUP62, PA2G4, PACSIN2, PAK4, PALS1, PBX3, PCDHB16, PCDHGA5, PCNX1, PCYOX1, PDE10A, PDE3A, PDE4D, PDE8A, PDIA4, PDIA6, PDLIM5, PEAK1, PFN1, PGRMC1, PHB1,
PHF12, PHGDH, PIGU, PKM, PLEC, PLOD1, PLS1, PLXNB2, PM20D1, POLA1, POLR1A, POLR1B, POLR2L, POTEF, PPIB, PPP3CA, PPP5C, PRC1, PRIMPOL, PRKCA, PRKCSH, PRKD2, PRKDC, PRPF40A, PRR11,
PRRC2B, PRRC2C, PRTG, PSMA4, PSMC4, PSMD1, PTEN, PTGES3, PTGR1, PTK2, PTOV1, PTPN3, PTPN6, PTPRG, PTPRJ, QSER1, R3HDM1, RAB10, RABL6, RAD51B, RAD9A, RAPGEF1, RARS2, RBFOX3, RBL1,
RBM33, RBM47, RFX7, RHOT1, RNF213, RNF34, RNFT2, RNGTT, ROBO1, RPL37A, RPL38, RPL7A, RPS12, RPS13, RPS20, RPS8, RPTOR, RSPO3, RUVBL2, S100A10, S100A4, S100A6, SAMD5, SCD, SEC11A,
SENP2, SETD2, SGMS1, SIGMAR1, SKIC3, SLC12A6, SLC2A1, SLC2A6, SLC31A1, SLC39A10, SLC3A2, SLC41A2, SLC6A6, SLC7A5, SLC7A7, SLCO3A1, SLIT3, SLX4IP, SMAD3, SMC4, SMIM44, SNRPB, SPIDR, SPOP, SPTBN1,
SRBD1, SREBF1, SSH2, ST3GAL2, STK24, SUGP2, SUMO1, SURF4, SYBU, TALDO1, TAOK1, TBC1D22A, TBK1, TCOF1, TEAD1, TGIF1, TGOLN2, THRAP3, THSD4, TIAL1, TKT, TM4SF1, TM9SF2, TMCC1, TMEM184A,
TNFRSF1A, TNS3, TOMM40, TOP2A, TPM4, TPX2, TRAPPC9, TRIM28, TRPM7, TTC7A, TTLL10, TUBA1B, TUBB, TUBD1, TXLNG, TXN2, TXNRD1, UBA1, UBA2, UBASH3B, UBB, UBC, UBE2H, UBE2K, UBL4A,
UGDH, UNC13A, USP25, USP32, VCL, VCP, VDAC2, VKORC1L1, VPS13A, VPS13C, VPS45, VPS72, VWA8, WDHD1, WDR62, WWOX, WWTR1, XPO1, YWHAQ, ZC3HAV1, ZEB2, ZNF346, ZNF609, ZNFX1

Gene list: A549 BISINDOLYLMALEIMIDE IX 1ΜM 72H
